Screen: Increased drug resistance in NALM-6, panobinostat 10.0 nM
Species: Homo sapiens
Database: BioGRID ORCS
Description: KO of the hit genes confers resistance to panobinostat
Cells: NALM-6 (Pre-B Acute Lymphoblastic Leukemia Cell Line)
Setup: Drug Exposure, 7 Days, panobinostat 10.0 nM
Phenotype: response to chemicals
Library: GECKO v2 (CRISPRn, knockout, Cas9)
Format: Pool, positive selection
Genes scored: 20916
Analysis: MaGeCK
Hit criterion: Score.2 (p-Value) < 0.05
Study: Jiang C (2022), PMID 35192680

Hits (680):
DHODH, BAK1, CAD, KAT7, ATIC, PMAIP1, CREBBP, ROMO1, NARS2, ACLY, RPL27A, CTDSPL2, RDH8, SUPV3L1, UBL5, NHLRC2, SIRT1, KAT6A, PPAT, PPP2R2C, COX10, MRPS21, PNMA5, BAP1, MTHFD1,
CRLS1, GFM1, EIF6, RPL18, COX6B1, VPS45, SLC7A1, HNRNPU, SAMD4A, KCNV2, XAB2, WARS2, HCCS, TFB2M, RPL6, SCN4B, COX6C, FERRY3, FPGS, GAPDH, NDUFA13, SRFBP1, PPCS, PPP2R1A, POLRMT,
ZPR1, MICU1, MRPL53, HIVEP1, COASY, PALB2, UQCRB, TOP2A, DOHH, ZNF506, KAT8, UBE3D, SERF2, COX7B, MRPL13, TAFAZZIN, THNSL1, COA5, MRPS30, SLC16A1, WNT5A, TWNK, GTF2E1, COX4I1, SMARCC1,
UQCR10, GET3, BMS1, UQCRFS1, SCO2, ACSL4, COX20, KMT2D, MZF1, RPS24, SRM, TCN2, VMO1, WDR18, SORT1, ACTR3, MTERF4, TRAF2, HSD17B10, PILRB, MAT1A, FUT2, ETFB, WDR77, TMEM179B,
MRPS18B, CPA3, RBX1, OR5AR1, RAB4A, CEBPA, MRPS33, ZNF689, IRF9, TXN2, MARS2, CKMT2, NANOGNB, RABEP1, RXRA, TEFM, KTI12, GCSH, PDIK1L, PRPF6, NDOR1, COPE, SELENOT, NREP, MRPS10,
KANSL1, PUS1, CCDC167, VDAC1, PTBP1, TIGAR, PECAM1, DPEP3, SAYSD1, NHLRC3, CYP2U1, MIR422A, HORMAD1, MAX, PDCD2L, KDM6A, NMNAT1, SLC12A9, CERT1, PCID2, ELAVL4, MRPL40, NDUFA11, ANO10, CMTM1,
NACA2, MRPS2, YARS1, RPUSD4, HLA-DPA1, ARID2, GARS1, PTCD1, NPSR1, RRM2, VWCE, PRORP, THUMPD1, PAICS, PKD2, TRAPPC3, PRDM15, GPI, TRAPPC1, RAB11FIP1, TRIM47, TRIAP1, CDK9, FNDC7, DDX42,
TMEM258, MRPL33, EMC2, DARS2, ZNF304, MRPS24, CHST5, FAM171B, EIF3J, BRPF1, HELLS, GOSR1, SDHA, MND1, ALAS1, MEI1, TGIF2-RAB5IF, TEX47, MCM5, NOB1, FAM168A, FBXL12, RPS13, CTPS1, RBM6,
RPL13A, PTS, PARS2, C16orf78, SHCBP1, COG7, SCG3, CD86, IL2RB, ATP1A1, CLEC18B, CEMIP2, IGSF8, SARS2, ACSS1, ARHGAP32, ABT1, MGP, PIN1, MRPS23, FLRT2, MTG1, CDC5L, BTN2A2, BLVRA,
TIMM17A, DUSP3, ISCA2, PTEN, DDX5, SMIM7, RRS1, MTIF2, SBK1, NSMCE4A, CPB2, PPP4R3A, GET4, ZNF229, DDX51, COLEC10, FBXO11, HSD17B3, NGDN, HRAS, GPR12, NRM, BRD1, DBF4, MRPL27,
COA7, TLN1, PLAA, HOMEZ, DARS1, PTPMT1, SLC20A1, MIR1269B, SRSF2, CNOT10, U2AF2, OSCAR, RAD23A, TIAM2, PTGER2, ACTR6, POLR2I, ELP4, B3GNT9, YEATS4, MS4A6E, LRPPRC, NUP210, HHEX, BUD31,
TMX3, RBFA, PIGH, GLYCTK, SKIC3, CCDC7, TARS2, SPC24, EXOSC7, KTN1, NDUFB8, UMPS, DIP2B, PNPT1, MRPL3, MRPL23, NUS1, TOPBP1, CEP43, RAD21L1, AKR1B1, SYTL4, NDRG2, PABPN1L, HCFC1,
TAB2, CCDC186, LYPD3, CTSF, MRPL45, BSG, DUSP19, GTPBP8, GAL3ST1, KLRC4-KLRK1, KLRC4, SP140L, PNPLA5, MRPL9, RBKS, MRPL35, HTR2B, EFR3A, DALRD3, CERS6, PYGL, CTAGE6, ARF4, SACM1L, PSAT1,
APMAP, MRPL28, MRPL18, PRF1, B4GALT6, MRPL14, BUB3, TUFM, PSMB1, FOXB2, POLR2E, CNOT11, CDIN1, TCP1, LRRC3C, PAPSS2, CX3CR1, GNL3, SLC35G6, RBPJ, CPLX2, TNFSF12-TNFSF13, APOBEC2, PLCZ1, TBCA,
ZNF518B, HOXB13, DNASE1L2, SPINDOC, ITPK1, VILL, GPHRB, RARS2, U2AF1, TMEM175, OTOL1, IER5, SHISAL2A, DCUN1D4, C11orf96, COMMD8, MRPL57, PRC1, EXOSC3, GLIS1, DUOX2, ACAD8, PTPRT, KIAA0319, PIK3C3,
GPX7, WASHC3, AURKB, MTPAP, TBATA, GALR3, KATNA1, NDNF, ING5, KCTD6, ZBTB49, RFPL3, DNM2, H4C11, H4C12, RUVBL2, MRPL47, MEFV, GPR15, PPAN-P2RY11, DET1, POLR2M, COX5A, BCS1L, CAMTA2,
POLR3G, STAT1, GADD45GIP1, NPHP1, H2AZ1, MOB3C, SLC2A1, CSRP3, ZNRF2, MED31, DCAF8L2, ST3GAL2, ABI3, TMEM37, ZFAND3, NRIP1, RPL7L1, BCL2L12, RPIA, INHBA, PRELID3A, ZSCAN18, ALG14, LYPD6, ZFP90,
LCN8, DNAJC11, LTAP1, YARS2, KIF26B, ZC3HAV1, NUTM2A, BCL2L10, STK35, CLK3, PRMT3, GINS2, EIF5, PPIAL4C, CXADR, SMCO4, FAM229B, WWTR1, TNRC18, KPNA3, MAD2L1, FNDC8, ARPC2, GNPNAT1, LTB4R2,
SPN, CLLU1-AS1, PCK1, ZNF76, MRPL42, COG5, SLC4A9, CMTM2, ARHGAP33, COQ4, ANGPTL8, PDCD10, NPEPPS, RAD23B, FAM3D, GC, EIF5B, MAGEB18, OSBPL10, MTRR, S100A2, WNT1, MTRNR2L3, TRAPPC2L, MRPL24,
EIF3I, MRPL41, ANK3, RHEB, CDH17, SRRM1, SLC2A10, IDI2, CTAG1A, CTAG1B, MRPS7, LAMTOR4, MTHFD2, SDC2, TIMM13, IGFL1, TTI2, ZNF845, SNRPF, TLX2, INKA2, UQCRQ, TUBG2, SLIRP, APOLD1,
TADA2A, POLG, SMU1, ADCY8, MRPL46, KRTAP20-3, NAA10, TEX22, BANK1, RAD21, KIF19, PTAR1, NDUFB11, RPL11, CDR2L, FLT3LG, UPK2, TMEM74B, SPECC1L, GPR25, CD2, MRPL38, MRPS22, PSG2, MRPS5,
LMOD3, RBSN, PSME2, FZD2, ACADS, CUX1, CARS2, MACROH2A2, RANBP17, BAD, INPP5D, COMMD3, TRAPPC11, TRIM9, GARNL3, PPP1R42, DDX1, AP1S1, ICA1L, OIT3, KAT2A, CCP110, C1QTNF5, SUGCT, RUFY2,
MAPKAPK2, C5orf58, RPS6KB1, ATP1A4, MPHOSPH10, PAPOLA, PRPF39, BCKDHA, C2CD2L, PLCD3, NAALAD2, CPNE8, PRRT4, ALDH16A1, PPTC7, DNAJC17, GFRA1, TSHZ1, VPS13D, BRME1, FKBP6, TOMM40, TCP10L2, KANSL2, WDR24,
SLC25A46, SYPL1, NR1H4, HOXA5, DDI1, ZNF592, GTF2A1, FXN, TRAPPC5, PRR5L, TAF5L, ERO1A, ICAM1, RPL23, PRPF19, GRID2IP, EMC4, NDUFS3, COQ2, DHCR24, MRPL34, CCL5, RCC1L, CCDC22, SEPTIN4,
MTCL1, NR2C1, IL2RG, RPLP0, LRRC72, PIBF1, POLR2F, KNDC1, ARRDC4, CMIP, LEF1, TAMM41, KLF16, ALKBH4, VEGFB, VAMP5, CEP350, GNPDA2, GMEB2, ATP5ME, PCDHB1, MST1, AKAP8L, SCAPER, PQBP1,
ANGPT2, CNTNAP4, HSPA13, TUBA3D, TRIT1, COX5B, FBXL17, KRTAP16-1, PAF1, OR1J2, ROPN1B, CDH26, GOLGA6L9, PANK3, ST3GAL1, SLX4, AASDHPPT, DENND4A, ENO1, KERA, LRRC37A2, WNT2B, MYO3A, WDR5, PGC,
PRSS1, RETREG3, RWDD4, EMB, IER5L, CAPG, ATP5PD, ZNF92, SMARCA4, CCDC28A, AGO4, HTR3C, ANKRD34C, HSPA4L, COMMD3-BMI1, CCN3, ZNF883, ALDOA, TGFB2, KIAA1586, LRRC71, AKAP19, SLC22A11, TEX9, TMEM202,
RBBP6, LPCAT1, SNRNP48, CARD17P, NDUFV1
